# 10-DEBC

Organism: Homo sapiens
Source: Enrichr library LINCS L1000 Chem Pert Consensus Sigs
Set type: genes differentially expressed after treatment with a drug or compound
Resource: https://maayanlab.cloud/sigcom-lincs/#/Download

Up-regulated or higher (248):
ACAA2, ACAT2, ACP5, ADH1B, ADRB2, AGTR1, ALDOC, AMD1, ANPEP, ANXA1, ANXA2, ARL4C, ARNT2, ARSJ, ASPM, ATP10D, ATP13A3, ATP8A1, AURKB, BAALC, BCL2A1, BIRC5, CALB1, CARHSP1, CAVIN3,
CCNA2, CCNB1, CCNB2, CCNG2, CD52, CD69, CD9, CDC20, CDC25B, CDC42, CDCA3, CDK1, CDKN3, CEMIP, CENPE, CKS2, CLEC2B, COMMD8, CRYBG1, CTSZ, CXCL2, CYP51A1, DBI, DCK, DHCR24,
DHCR7, DLGAP5, DOK5, DPP4, DPYD, DPYSL2, EBP, ECM1, ECT2, EFHD1, EHD3, ELOVL6, EMP1, ENG, ENO2, ERG28, EVI2A, F12, FADS1, FADS2, FAM117A, FAM3C, FAP, FASN, FDFT1,
FDPS, FEZ1, FGFBP1, FOXM1, FSCN1, FST, G6PD, GALNT1, GALNT3, GALNT6, GATM, GCHFR, GINS1, GNAS, GNG11, GNPDA1, HMGA1, HMGB3, HMGCR, HMGCS1, HMOX1, HOPX, HPGD, HTATIP2, HYAL1,
IDI1, IFI30, IL13RA2, INHBA, INSIG1, JADE2, JCHAIN, JPT1, JUND, KCNS3, KDELR3, KIF11, KLK10, KPNA2, KRT14, KRT19, LDLR, LGALS4, LIPA, LMNA, LMNB1, LPCAT1, LPIN1, LPXN, LRRC15,
LSS, LY96, MAD2L1, MARCKSL1, MCOLN1, MDFIC, MGAT4B, MGLL, MGST3, MIF, MKNK1, MLF2, MMD, MMP7, MREG, MSMO1, MVD, NCAPD2, NDFIP1, NETO2, NMU, NOTCH1, NPC1, NRGN, NRP1,
NT5DC2, NUSAP1, P2RX5, PBK, PCLAF, PCOLCE, PDCD10, PDE4A, PDGFRA, PEA15, PEG10, PHLDA2, PIMREG, PKM, PLCXD1, PLK1, PLS3, PLXNA1, PMM2, PNP, POLE2, PPBP, PRKCA, PRKD3, PRSS3,
PSRC1, PTGER2, PTGER4, PTX3, RAB33A, RACGAP1, RAD23B, RASA1, RBX1, RGS13, RGS3, RHOBTB1, RIPOR2, RRM2, S100A10, S100A11, S100A8, SC5D, SCD, SCEL, SDC1, SDCBP, SERPINB2, SFTPC, SFXN3,
SLC25A1, SLC29A2, SLC2A6, SLC39A8, SLCO4A1, SPHK1, SPINK2, SPON2, SPTAN1, SQLE, SQSTM1, SREBF1, SREBF2, SST, STEAP1B, SUPV3L1, TAGLN2, TCIRG1, TFPI, TFRC, TGFB1, THBS2, TK1, TKT, TM4SF1,
TM4SF4, TMEM106C, TMEM158, TMEM97, TOP2A, TP53I3, TPP1, TPST2, TPX2, TRPV2, TSPAN8, TXNDC9, UAP1L1, UBE2C, UBE2S, UCHL1, UPP1, VEGFC, VPS72, XYLT1, YWHAH, ZBED2, ZMIZ1

Down-regulated or lower (238):
CLU, SCUBE2, DPT, NBPF10, ITM2A, HERPUD1, HSPA5, HSPA9, SLC22A5, GDF15, UTP14A, RET, ATP8B1, THOC2, KRR1, SCGB2A1, FCGBP, DIO2, ABCG1, PROM1, FZD6, LUC7L2, FAXDC2, MCAM, KIF5B,
ITPR1, SIK1, SARAF, MGP, FGL2, FOXO1, LDLRAD4, GPM6B, ZBTB35, ATP1A2, C3, NAA15, GCLC, TTC12, CREB1, ZKSCAN1, PDLIM3, COL4A6, LRP4, CCNL1, SLPI, ZMYND8, MSX1, SLC30A1, EDNRA,
EIF2S3, NFE2L2, PSAT1, APOD, NUTF2, DCP1A, U2SURP, GLG1, OXTR, FGFR1, MYOF, ZNF148, ABL1, NOTCH2NLA, MKRN1, COL4A5, ZNF12, DDIT4, IK, IFI44L, UBE2G2, GADD45B, CFAP298, SAT1, ZNF160,
KRT10, CRISP3, PTCH1, ZNF3, CNOT7, PER2, CNN1, NOAZFP, ITIH5, GAD1, PEX11A, TMEM47, CCNB1IP1, FAM107A, KLHL27, ANKRD11, ABCG2, GAREM1, ZNF7, GPATCH8, OSR2, TRIB3, GREB1, DNAJC2, TGFA,
CLCA4, RBM6, THBS4, HSPB8, DAXX, GADD45A, HNRNPA1, NOLC1, PMP2, IFRD1, NBEA, COL18A1, DHDDS, CEBPG, SESN1, HERC5, ASRGL1, TRIT1, ZNF331, RBP1, HMGCS2, MSMB, MATN2, KLF5, TXNL4B,
DSP, CYP4B1, TECPR2, PNN, NR4A2, ZBTB16, ZNF423, SORBS1, AQP3, RSRC2, NUDT9, XPNPEP1, BRD4, GNA11, CDKN1A, PLXDC1, ZCCHC8, ABCA1, MYLIP, DDX42, LGR5, KCND3, GNAQ, ING3, ZBTB38,
PUF60, CSNK1A1, NGDN, HSPA4L, CYBB, EIF3A, SH3BGR, CNPY3, LONP2, OLFM1, RGS5, WWOX, DMD, CSGALNACT1, PRNP, CITED2, TIPARP, ZNF91, EIF3E, ACKR3, CFD, ACTG2, BAG3, SPOCK1, RRN3,
ESR1, IGFBP3, SLC38A1, ALDH5A1, SLC26A2, TAX1BP1, MFAP3L, COL3A1, KLF9, NFKBIA, SLC22A4, LOXL2, CPM, COL21A1, CYBA, RPS6KA5, CPE, SPARCL1, MYLK, TENT5A, ATG14, FBXW12, DDB2, DYNC1LI2, PABPC3,
A2M, PEG3, BRD2, RAI2, FILIP1L, FYN, CIRBP, TFF3, ZNF721, KCTD5, FHL2, INSR, MYC, PDZD8, UPF1, PDE8B, DDX21, TPM1, EMC8, NCK1, FOXF1, CCN2, EIF5B, ZNF14, PDPK1,
CEBPD, TXNIP, PTPRN2, STC2, COL15A1, CARMIL1, CHERP, ATP6V1G1, MXRA5, IL6ST, PFN2, BUD23, U2AF1
